Set: GSE149621 3 V 1 OLAPARIB HUMAN
Species: Homo sapiens
Database: Enrichr library RummaGEO DrugPerturbations 2025
Study: GSE149621
Set type: genes differentially expressed after treatment with a drug or compound
Resource: https://rummageo.com/

Up-regulated or higher (1771):
PABPC1 CCDC77 XPO4 PLPP6 PLEKHM2 ATXN2L PLD6 GLIS3 LOC102724023 IRF2BPL IFITM1 TNKS NPC2 BARD1 CHSY1 NGFR PARP2 RPL17-C18orf32 E2F7 EMD NBEAL1 NEDD9 TTC17 NSMCE2 HAUS4
ELOVL5 SLTM GNAI1 CENPA SPRY4 ZNF280C SACK1G NSRP1 IER3 TMED4 SPAG9 RPA3 PIMREG MAML2 ZBTB11 BRCA1 BUB1B STPG1 S1PR1 MEF2D XYLT1 FANCM NOB1 RPL13A NID2
GRAMD1A FOXK2 STC2 ALDH7A1 MAST2 ATP5F1B RPS8 EXO1 PCSK5 TIMP3 HMOX1 FIP1L1 DMD TIPARP CWF19L2 RPSA MMS22L TUFT1 MTFR2 TSC22D3 LIN9 KRT81 PGM2L1 SMC1B SKA1
DCLRE1B TMEM267 AKR1C1 LURAP1L TM4SF1 CDC37L1 NOMO3 CORO1C CPXM1 PAPPA PPP3CC RPL7 TOP1MT KIF5B COX7A2L SLC25A37 CREM EAPP CDT1 LARS1 SLK MGME1 BCL3 EIF3CL FBXO34
SCG2 RGPD1 PAWR AGO2 THBS1 MNS1 PTPRJ MED13L GSPT1 RAD21 UGDH AP1AR ATRAID CSPP1 NKAP ULBP1 KIF23 BCL6 CEP70 INSR FBLN1 TRAPPC11 DDIAS ANPEP MAP3K5
DEPDC1 PRELID3B TK1 SKIL SIK2 JARID2 THSD4 PTGR2 SPRY2 DNA2 TNFRSF21 AKNA LLGL1 SGTB SGMS1 KLF9 TIAM2 SLC3A2 EMC3 ARHGAP42 CCT8 SMC4 APLP2 ATG16L1 SGO2
NAV2 IGF1R PAPPA2 AK6 UBALD2 B2M TGIF1 CFH MPV17 HECA RAP1GDS1 DEPDC1B HROB HJURP MAP7 NDUFAF2 PARPBP POLR3D NDC80 PRUNE2 RPL37A ABCA3 LGALS3 BCAR1 NUP35
GJA1 HEY1 GPRC5A NRP1 ZNF217 HBP1 GPHRA TENM2 FBXL5 DIO3 NUP153 ZNF451 IFITM3 PTK7 ZNF273 COASY MED15 POLR1D ZNF496 NUP107 FGF5 OXR1 RABGGTB RANBP9 CENPC
NFATC3 SIRT1 PXK RERE MRPS30 RAD51 FGFR2 LIF SLC23A1 ZNF486 CBX4 ARL6IP1 PLK2 ZNF649 ECD KIFC1 CALD1 DSCAM NUP98 AURKA METTL25B RGS4 CCNT1 POLR1B TTC39B
LACC1 R3HDM2 SIX4 HIF1A TMEM8B EIF2A BACH2 LIN54 FGGY DZIP3 RPL22L1 ATRIP RHNO1 BFAR ETS2 SLC25A30 LONP1 ALDH1L2 SETDB1 BCL2L11 RPL27A ZNF548 HTR2A SLC38A1 SLC20A1
ERN1 PLK1 ACSF2 COA8 PDE4B NCAM2 KIF22 KIF2C GTF2IRD1 NOA1 NUP37 OGFRL1 KIF18A NARS1 CMIP SINHCAF BTBD3 BRINP1 GSTCD PHF3 MRPL45 CHRDL1 ZNF239 KLHL24 XRCC4
KLF10 CASC3 PPP1R18 RSRC2 UBASH3B RNF214 EIF3H ANGEL1 BOD1 MPG NR1D2 CYP1B1 SFMBT2 AHCY C18orf54 PPP2R5D HPSE RND3 HYCC1 ENPP2 HSPA9 TOMM70 MED12 FAM120A TNFRSF10B
EEF2 PTP4A3 RRN3 STAM SUN2 SF3B6 CWC27 GEMIN5 PTRH2 RTTN EPHA4 DSCC1 RAB11FIP4 RPL23 ATF7 CXCL1 SEPHS1 ITPKB TMEM43 TRIP6 TRIP13 SPDYE10 RPL36 KDM6A LRCH1
ZYX IPO7 EIF4EBP1 COX6C PPFIA1 RSPO2 SLC2A3 DSG2 PHLDA1 SIL1 CDKN3 FBXO30 LOXL2 CEP120 RPF2 ACVR1 KNL1 TAX1BP1 CNOT1 RPS27A NECTIN2 MIIP TRAIP IRS2 ZCCHC8
CCDC80 XBP1 CEBPZ VCL FHL2 DUSP5 RAB33B PRPF38B ACAP2 CNN2 CNTRL TNFRSF19 YRDC KCMF1 TMX4 DYNC1H1 RPL36A MEAF6 TMEFF2 CTSL GNPNAT1 UHRF2 TSR1 CCNF BRAF
UQCRHL RAB27B ELP3 HPS3 MNT CENPP RASL11B TMEM59 WARS1 SEMA4B MYL9 RPS16 CEBPB RPS7 TBC1D12 GNE KCNH1 RPL11 ATP2B1 MRPL10 LRCH2 ABHD10 AIDA TRAF3IP2 RPS17
GSTK1 HIVEP1 SPDL1 NUSAP1 JADE1 NR4A3 MAP7D3 COL5A2 SLC7A5 PLGRKT SRC NAGA HYLS1 MEIOB ZCCHC7 FOXN3 NUDT1 BTBD10 TPX2 DCK ZNHIT6 SGF29 COL6A3 TTLL1 SNAI1
FANCG PCDHB11 PER1 AKT3 LMO7 NLN SRR DDX56 EMC1 VCAN UBA52 CRIM1 SLF1 FBL RASA3 PLTP HPS5 TFAP2C CTSB POLH FYN G2E3 LIFR RPS19 SMTN
PANK3 SCARB2 RAD23A DIAPH3 TRIM24 SACK1D NCEH1 KAT6A HIVEP2 F2R NIBAN1 MANBA DNAL4 CCNG1 CUL4B NUDCD1 RRP1B ARFGAP3 MED30 OSBPL8 PEDS1 SPAG7 TMEM97 BTN3A3 RAI1
POLR3A EIF4A2 ERRFI1 RIPK2 NR4A1 TIMP1 PMS2 DCAF10 ARHGAP9 MICU1 RNF149 RCAN1 RFWD3 HAUS8 MOK DDR2 HSF2 FERMT2 RPL10A SBF2 CDCA3 CIP2A NR1D1 GFOD1 CDH15
GTSE1 MAK16 TICRR RPLP0 KANSL2 AHCTF1 SOX8 IPO11 FGF13 PER3 CAMLG NUPR1 PTPDC1 PAX6 MTOR FANCE WIPI1 XRCC1 LRRFIP2 YPEL1 HADHA PCMTD1 STX12 MTA1 GUCY1B1
NCAPG CEP57 ASH2L LARP1B RASSF3 FOXM1 GABBR2 SMAD1 AFTPH ARRDC4 ADAMTS15 RNF182 KIF20B PTGER4 RUMY1 PYGL NLE1 GPCPD1 ZNF282 DCAF12 CD274 CMSS1 ANKHD1 PTK2B AFF4
ZC3H13 ZBTB43 CLDND1 SSR4 IGBP1 NT5C3A PIM3 SHC1 AHI1 SMOX ACSL4 CCN2 TOP2A SEMA3C ASCC1 ADA MYH9 APOBEC3D YBX1 PDE1C PPP1R8 ZBTB10 TMBIM6 RPL28 LRPPRC
ZNF738 SDE2 CDCA5 USP13 UTP25 ASNS RNF41 ERCC6 TRIM4 SOCS2 CCNB1 PSD3 ZNF19 SLC7A1 ZGRF1 NOL8 ADSS2 KIAA0586 CDCA7L WDR3 FOXK1 KLF11 IGFBP3 ETV5 TLN1
TPM2 TPT1 HYOU1 RRM1 BMP6 CNST H2AC19 SLC39A8 PDCD11 CHRDL2 SLC43A1 RAD18 THAP4 SDC2 ARID1B RUBCN UBR5 MAP4K4 SHISA2 RCL1 UTRN BORA SHCBP1 RAD54B KDM7A
STXBP1 NT5DC3 SFRP2 LYRM1 RPL31 ABL1 CERS6 CHEK1 STAT3 PTP4A1 RNF19B RB1CC1 FAM234A ADAM9 EVA1C DHX34 PKN1 TDRKH USP28 ATF3 FLOT1 ID4 SAP18 MSANTD3-TMEFF1 EMP1
NSA2 APOLD1 TAGLN PCSK1 CLIC4 GALNT12 POLR3E WDR62 DTL ABHD2 COQ8A LRIG3 SCML2 DGKD CD200R1 ZFAND3 ITGB3 RFX2 ACTN4 RPL5 EAF1 SNX2 STAT1 SELENOK DHDDS
FAF1 FLNA RPS15A RSF1 AEN ZHX3 RPS10 RPL14 NKX6-1 WBP11 PDCD2L TSC22D1 ACOD1 INTS10 TBCA NEDD1 IL6 CHCHD4 MTCL2 SMAD9 MIA3 PPP1R3B ATF4 DKK1 RPL8
ARHGEF28 ARID1A RUSC2 MARS1 E2F8 ASPM LHFPL2 MIGA1 RACK1 ERCC6L LSM5 PLBD1 NFIL3 SSX2IP RHOT1 AGFG1 BLTP3B SMIM14 RPS27 ZFP82 PRRC2A RIN2 RPL37 MAPKBP1 SENP7
PTPN2 RSRC1 NTMT1 CACNA1C UBAC2 ZFAND1 CLCN3 MDH1 ESPL1 CAMSAP1 RGCC LOXL3 IFIT1 PRIM2 HLTF MTPAP ANTXR1 AKAP10 BCAS3 RPS24 RPL27 MYL12A CCDC68 GNL3 TBX18
PRKCI NFXL1 ITPR1 NAA25 BICC1 FN1 ITGB4 MTERF3 NUF2 TOM1L2 MRPL13 ZNF695 SLC7A11 RPL19 NDUFS4 MTHFD2 RPS13 NAA20 CIZ1 PGAP2 GDF15 DCAF13 MRE11 GPD1L RGMB
TXNRD1 AFAP1 CFAP73 PLK4 DYM TRIM23 RPL6 TCEA1 DLGAP3 NUP93 LARP6 CCDC15 AP2B1 TMEM31 HSP90B1 NDUFB3 SLC25A33 USP53 CKS1B PADI2 KMT5A RUMY3 TOMM7 TNS4 STAC
NR5A2 KCNG1 RPL26 PGPEP1 NOMO1 GART PRC1 RPUSD4 EIF4B MALT1 ZNF318 SLC19A3 FBF1 RPL35A TOX2 PIGK SMN1 FAM234B TGIF2-RAB5IF BMP2K BLVRA GRPR ERI1 TXNIP SMCHD1
PDE3A THAP10 FAM107B RPS5 SNRPA BIRC5 SBNO1 STOM CAMK4 TP53BP2 SASH1 NEK7 MUSK RECK TEAD1 PALMD SUV39H1 WDR74 FABP5 TBC1D2 RBM27 RPL29 AGTPBP1 NPM1 DSTYK
POC1A F2RL1 C4orf46 BDNF WAC TMLHE NCAPD2 USP25 CITED4 CNNM2 QRSL1 CEP350 ARC SYNPO METAP1 PRR11 RAB32 GARS1 TMEM33 NRIP3 P3H2 GLB1 RNF138 BYSL EPG5
IER5L AARD SH3RF1 EME1 EPAS1 RSU1 RPL38 ZNF473 HSP90AA1 RRP12 SLC1A5 AFG2A MT1X NEMP1 YBX3 AREG ZSWIM6 GRID1 USP36 HOOK2 ZYG11A LYSMD1 ADPRM CYTH3 TUBE1
IGF2R TOPBP1 RUMY4 RPL30 CKAP2L C22orf23 POLR1A PABPC3 CHMP1B SARS1 MZT1 EEF1B2 USP32 ARID4A MTFR1 SPECC1L ZFP36L1 SNAI2 DNAI4 NBPF1 AZIN1 MAFG DCTN4 BZW2 KLHL38
NPRL3 LRP12 LAMP2 ZNF367 HDAC4 ILF2 PTEN VRK1 BMP2 RHEB NOAZFP IFNGR1 HAUS6 ACTA2 ZNF277 NEURL1B HMGB2 TFDP2 CEBPG RNASEH2A ICAM1 EIF3D CAMTA2 RELB MIER1
RPS6 MEF2B CDK7 STT3B CERS2 PPARG BLOC1S3 DDAH1 NMD3 GID4 GPHN KSR1 ECT2 NHSL1 CALU RPS11 NUP133 RPL18A PPP2R2A GZF1 PTTG1 ZNF85 KIF14 CD200 ID1
DOP1B PJA2 PTBP3 TRPC4 ABCF2-H2BK1 USP11 C5orf34 CDCP1 RABGAP1L APOBEC3B RBM7 PPP1R12A MCU TIPRL AGPAT5 CSDE1 ERBIN RPS2 EPRS1 RPL39L RPL41 SYNGAP1 SPTBN1 ADCY9 SRXN1
SNAPC1 MIDEAS ELL2 FRAT2 DNAJB9 RFC3 NTAQ1 RPL15 ATP6V1G1 ST13 THSD1 BIVM-ERCC5 PHGDH DUSP4 CIART RPS29 RASSF8 KYNU PPP1R14C KAT7 FOCAD CBX8 IPO5 AHCYL1 HYKK
DDIT3 DDX50 ENTPD5 ALPK2 PRKAA2 THBS2 GGH GNG4 CCSAP NDE1 CEP72 CEP55 ARFGEF2 RPL39 DHX33 NPC1 DUSP6 ZC3H6 RPL18 CDYL SNAPC3 MTBP RPL23A VDAC2 DAB2
MCTP2 DENND5A ADAM19 DNAJB4 ARHGAP19 NEU3 SPECC1 BNC2 PCCB MCTP1 DLC1 SLC25A25 SGO1 DDIT4 SYF2 ZRANB1 CENPQ NRP2 ACTMAP COX6A1 TMEM209 CENPF PFDN4 MFF CRISPLD2
POT1 RABEPK ATP11B FXR1 REV3L IAH1 HABP4 IFIT2 C10orf88 TDP1 BLTP3A ACTR3 PTGFRN STIL PDHX ERMP1 YES1 CLEC4A DLGAP5 EPC1 UVRAG ZP3 UBE2S RIC1 RPN2
GMNN HOXC12 GNL2 PRPS1L1 TUBB WDFY1 SLC16A6 ZNF57 TNKS2 TTK SLCO4A1 RHBDD1 TBC1D5 GFPT1 LDLR SMIM29 PPP3CA UGCG RPL32 CENPH FOSL2 CCNB1IP1 KRT80 NDC1 MYO1E
ADAM15 TTBK2 ANLN EEF1G PARD3 SKA3 ERGIC3 FAM220A ARHGAP44 NRDC ZNF442 MAD2L1 TUBA1C NSD2 TTC7B BTG1 SETD3 POLD2 ADRB2 SPAG5 KLHL5 HAS3 RPS20 ACVR1B NCAPH
CCDC71L FBXO45 KLF7 ZRANB3 LSM8 FANCI AURKB TRIM69 OSBPL6 AP3B1 CLDN1 GOLT1A KDM3A ETV6 DCAF7 TACC1 FBXO5 EIF3L MTTP UAP1 ZNF678 RPS14 THUMPD3 HSPA5 APPL1
ERI2 EPS15 PDLIM5 PXMP4 COMMD3-BMI1 PRDX4 AS3MT RUNX3 TTF2 RRBP1 SUMF2 TUBB4B RPS4X KIAA1328 GBP1 TM9SF4 FMN1 CCDC6 ANKRA2 CACNB2 CCNA2 TCOF1 TMEM187 PBX3 ADNP2
PRDM8 GLIPR1 RACGAP1 PRRC2B JMY RPL7A CENPN IFT57 TGFB1I1 TLN2 HAX1 AVL9 WEE1 TACC3 E2F1 NUP205 MARK4 PRTG SESN2 RPL9 SERPINE2 EMC2 SLC44A2 TANK H2BC15
GPN3 PTPRA VPS11 TRIB3 METTL8 COG5 LONP2 KRT7 EFNB2 ADAMTS6 PLP1 NGF EEF1A1 DRAM2 POLR3GL FOS MNAT1 CXCL3 SLC35G2 BMERB1 PHB2 DDX20 HYCC2 ACO2 FST
SIAH1 CXCL6 ABL2 VGLL3 HTR7 AZIN2 FSTL1 ERCC2 POLK ATAD1 MCM10 CTSV JADE3 CCNB2 CKS2 ZNF354A COL6A1 TAF4 DHRS3 NHSL3 CHST3 COL4A1 SOAT1 JAK1 HOMER2
LMO4 DBF4 RPS3 SLC25A15 PAAF1 MMP3 CALR NUP43 SRF GGCT TTL DIP2B MYOCD POLE3 POLR1G HRCT1 TFPI2 SNX6 SIAE CDR2 DNMBP LANCL1 AARS1 AUNIP SLC25A28
TIMM9 DDX59 CDCA8 ARHGEF2 CENPW EIF3A SMIM19 TRAF7 SEL1L RAI14 PAPSS2 SPSB3 SCAMP1 OSMR CKAP2 ZIC5 IL1RAP EXOC4 ANKRD17 SUZ12 SLC9B2 ZNF146 EIF2B3 MELK CREBRF
DNAJC6 STK17A UBALD1 RBBP8 SRFBP1 PBK PRKAG2 NR4A2 CDK5RAP2 ACTN1 RPS18 RASAL2 GMDS DKC1 ERFE MYBL1 PRKAG1 TXNDC16 ZFP36 TENT5B SERINC5 IQCB1 MBD4 TRPM4 WNT7B
PRAG1 UTP15 IQGAP3 USP1 INCENP POFUT1 PHLPP1 MAFF EMC7 IL11RA CAMK2D WDR12 MND1 CHAF1A PMAIP1 NCK1 PCIF1 CUEDC2 SOCS4 NOM1 RGPD6 ISL2 CLASP2 CRTC3 ZNF343
MAPRE1 OSGIN2 GRPEL2 SPIRE1 KIAA1958 SLPI GPR3 NUDT15 RPL4 SGK1 MASTL E2F2 PTPN11 NMT2 UACA TENT5C NDFIP1 PKP4 PCBP2 RPL12 NEK2 GGNBP2 METTL15 TAB2 UBA2
FAM47E-STBD1 PROC NAMPT PLPP3 FNDC3A ZNF25 ARSK UQCRB CXCL2 LOC102724428 AKAP12 NCOA7 SEC24B CCNH TMCC2 HCFC2 POLR1H CDC20 SEC62 PUM2 RRM2 EHBP1 GRAMD1B OSER1 DOK1
PSAT1 EIF3C MARCHF7 MITF NCOA6 ARHGAP11A POC5 HBS1L IRF2BP2 USP15 RPS21 PKMYT1 ATXN7L1 UBXN1 REPS1 ZNF34 CDC25C EIF2AK1 PVR PDIA4 CPAP ACTG1 YARS1 FAM76A STAT5B
P3R3URF-PIK3R3 EIF3E BRD8 MYBL2 POSTN ATXN2 MIS18A PPP1R15A CHD1 HEATR6 ITPRIP VTA1 FTH1 HMMR CDK1 TAF5 CDCA2 ZNF197 ZNF565 ERP29 ESCO2 CLIP1 DSTN INTS12 FBN1
DHRS7B CHMP5 CEP128 IMPDH2 KIF11 FNIP1 BSN STK24 HAGH MLF1 RSL24D1 ACSL3 PPIH HASPIN ENOX1 IMPACT NBR1 RIOK1 ARHGAP29 GANAB NCAPG2 TMEM54 LETMD1 NOC3L IL13RA2
CEP57L1 PRKCSH KIF15 NFKBIL1 INTS13 HSD17B8 ATN1 PYGB CHEK2 PLS3 ZNF143 PUM3 GTF2E2 COPS8 RPS23 RAD51B CNBP TESK2 SLC19A2 COL4A2 FTL BRIP1 FBXO32 COL15A1 ESF1
CDPF1 PPA1 RPL21 RUMY2 AK3 SCLT1 LETM2 LYST CXCL5 POLR1E HEBP1 USP9X HOXC11 SPTSSA IVNS1ABP PCDH1 MCAM LTAP1 LSM3 PGM5 RPL3 CKAP5 ZWILCH ZNF627 ABHD14B
MED8 ORC3 HERPUD1 SDHB TRIQK CHI3L1 KIF24 TBL1X WDHD1 URB1 TOB1 MAP3K20 KLF6 PRG2 TSPAN2 ZEB1 MYOF PABPC4 SLC12A7 CDC25A SDHAF4 DDX10 VIRMA LRRC15 FOXC1
CEP85 PDE7B OIP5 NIPBL SMAD3 PTGR1 ANKRD28 CRTAP MYC REEP4 ARRDC3 RAB11FIP5 ZNF736 MICALL1 PPP2R5C ATL2 CDK17 RPLP1 ATAD2 NPTX1 GTF3C3 EIF1 MYADM XPO5 RALGPS2
CDK19 NR3C1 SASS6 CEP170 BLM CCDC28A TROAP SLC4A7 PHLDB2 MYZAP CALM2 CAVIN1 GRK6 LIMA1 DMXL1 NOMO2 RAB3IL1 PRCP OSBP B4GALT5 EML2 SNX5 GATA2 NUP155 R3HDM1
UBE2C KIF20A ERLIN1 LIPE ADAM12 WASF2 TBC1D30 FLRT1 CSNK1A1 RNF135 DPYD TOMM20 CASP8 COPA ZNF581 TIMELESS CSRNP1 RFX3 PRMT5 TSPAN5 TGFBR1 FANCA PHF20 RARRES1 PCLAF
KNSTRN PNRC1 BUB1 UBC RPS9 KIF18B IRAK2 GLIS1 TAF4B CACNA2D3 PTPN23 ADIPOR1 HINT3 PLCL2 MAPK6 RPS3A RPS12 KAT6B OSR2 RICTOR DPH5 IFI6 AP1S3 FBLIM1 CTSF
TMEM268 S100PBP NPAP1 RPS25 CCDC59 CDKN1B ANP32B RUVBL2 TOX4 JAG1 CD44 ZNF93 PDLIM7 DAAM1 NAT8 BCL2L12 FANCD2 PTGES CNN3 PRDM1 INHBA NFE2L2 ZFYVE9 USP2 CSE1L
SRPK2 CCDC174 SAV1 LGMN ITGB1 EIF2S2 CEP20 ACKR3 CDC25B TMEM158 IGFBP4 SERTAD2 SCAPER PCK2 TPM4 TMEM116 NUP160 VSIG2 POC1B TLK2 SMAP1 GUSB GAS2L3 CAPZB EEF1D
KIF4A FBXW11 HSPA13 ID2 ZBTB21 NEIL3 SLC38A2 EIF3M KARS1 ZBTB44 PDE4D PRKCA ID3 NNMT LPP IL26 CFAP97 CCIN LAMC1 NOP53 UBE2T RNF169 RPL34 ZPR1 CCZ1B
KPNA2 WNT5A HINT2 TBC1D31 DIP2C DLL1 FASN IRX3 TFAP4 MIS18BP1 FBLN2 ATP1A4 RSL1D1 MRPS18B MIB1 IFT74 ELAVL2 GTPBP1 PHC2 PAK4 PALB2

Down-regulated or lower (1591):
ZFHX4, SPATA33, ZNF219, COL21A1, TMEM102, MAMSTR, SMARCD3, CKB, TMEM14B, ZNG1E, PPP5C, PHLDA2, MSRB1, UPB1, ZRANB2, CHST14, MPDU1, C1QTNF3, STK40, OLFM1, GRIN3B, ZNF629, CCDC125, LZTS3, UAP1L1,
MSRA, A1BG, STK36, WSB1, POLA1, OAZ1, CCNL2, TRAPPC5, CDK9, TRAPPC14, DYNLL1, PNMA2, CDKN2A, H1-0, PIANP, TRA2B, MAT2A, DDX23, SIX5, ZFC3H1, TRIOBP, ADORA2A, H2AC12, MARCKS, GATD1,
LRFN3, CTNNB1, PPP1R3E, PRSS53, SRSF2, CHI3L2, OBSL1, SLC35B4, EEF1A2, ADCY8, SLC27A3, SPAG4, DUSP22, C14orf132, PCDHGB7, TGFBR2, TSPAN9, ADI1, SLC39A1, FAM217B, BRD3OS, DNAAF9, PLEKHS1, TDP2, SOX12,
SRP9, SCO2, ESYT1, SRSF5, MRPL30, BBS4, PRRT3, RALY, ETNK1, AHNAK, MAPK11, MUC1, NAV1, NEUROD2, RRP36, MTERF1, TRIR, LZTS2, SERTAD1, YIPF1, LRRC14, DYRK1B, TUBB4A, ALDH18A1, SAMD10,
KIAA1671, GFPT2, TCIRG1, MARCHF5, ALDOC, PUSL1, EYA3, KCNB1, DUS4L-BCAP29, FANCL, KCTD15, WFS1, GP1BB, GYS1, DSEL, CDC42SE1, TMEM223, ATP8B2, RNASEH2C, ARHGAP24, DEPP1, HNRNPDL, SMPD4, PSPC1, TUBB3,
HDAC10, TRNAU1AP, PDF, ACP2, TEX261, B3GALT6, CEP162, MOGAT1, GMPPB, MAP6D1, PCDH20, VCP, GLRB, PARP1, MXD4, GALNT11, NCOA5, DEXI, TMED7, XYLT2, STS, HSPA1A, OGT, PSMC4, FAT4,
IFT70A, AKT1S1, IFI35, SRSF10, MPHOSPH8, DENND2A, QPRT, IP6K2, ING5, NCDN, IKBKE, ABHD15, MAP3K11, SSH3, PDLIM2, CSPG5, S100A4, WASHC2A, MNMIP1, TBC1D2B, RAB1B, SEMA3F, SFPQ, SNRNP70, RAB3D,
PURB, GPR162, TAPBP, CD37, RBM12, XXYLT1, UTP20, CRKL, RRAGA, ENO2, PRDX1, ZNF638, YLPM1, ARHGAP39, KDELR1, MANSC1, TMSB10, IRF3, SLC33A2, CREB3L4, TTPAL, DCLK2, GKN1, SLC10A3, SRCAP,
LYPLA2, KCTD11, TM7SF2, SRSF11, MICALL2, PSMD3, SOCS1, MAP2K3, LLGL2, EFNA5, BNIP3L, HSPH1, ZMYM2, IL1R1, PAQR4, NICOL1, SNN, ALG14, SLC16A13, TMC4, DUSP3, G3BP1, THOC6, PRR36, PPIL2,
RMND5B, RCOR2, AGRN, HYAL2, SORBS3, SEC14L2, SELENOO, ZNF471, VWA1, AFAP1L2, FSCN1, DNAJC5, EIF4E2, REX1BD, NDST1, B9D2, NEDD8-MDP1, PLXDC1, NR2F2, USF1, NDST2, TNK2, EIF5AL1, GTF3C6, ARMCX6,
PPP2R1A, COL27A1, FUS, ARVCF, LASP1, RNF187, CORO1A, SLC66A2, CCDC137, SLC36A4, AMDHD2, TTYH3, MIEN1, MTFP1, EN1, ZFTRAF1, S100A13, GPX4, IFT70B, SPON2, TNFRSF12A, NINJ1, KANSL3, PCYT2, TLDC2,
PHKG2, SURF4, CLEC11A, FBXL15, CCDC78, ZNF76, KPNB1, FNDC10, PLOD2, CELSR2, ZNF587B, TCF7L1, SRSF9, LIMK1, UNG, TRMT2B, FPGT, LPIN1, FBXL8, ANGPTL4, SEPTIN11, SLC4A2, NCKIPSD, CARS2, UPF3B,
ENDOG, HEG1, HELZ2, MMP11, LIN28A, MRM2, RBM4B, PHTF1, TEK, COL1A2, CHMP6, ATOSB, MICAL3, SLC35E4, KTN1, HNRNPU, NECAB3, ATG2A, TNRC6A, LRFN4, FBXL16, HDAC3, ADGRB2, EPS8L2, PTPRS,
AP1M2, GGA2, FGF18, SLC17A7, C8orf58, ALG6, COMTD1, IBA57, EHD3, MYO1E, INPPL1, TRA2A, CA4, NME3, KREMEN2, NLGN2, PSMD2, MAPK12, SLC75A1, MOGS, YWHAQ, DHX9, REEP5, PHF23, MKNK2,
PDE8B, SPACA6, ATP6V0C, ZMIZ2, TMEM178B, PIERCE1, LPCAT2, S1PR5, ST6GALNAC4, LOC112694756, CHPF2, NAGS, AGAP2, HEATR3, PEPD, ATPSCKMT, RHOT2, TRPS1, MRPL49, UBAP2L, PMPCA, SUPT6H, SPTLC3, ZFTA, PIKFYVE,
FAABTP, HPS6, TSPAN3, NT5C, IL17RA, ARHGEF17, RAB36, PLEKHA6, CFAP410, SHISAL1, NUDT16L1, UXT, DPYSL4, RAB34, IKBKB, CD47, CORO6, TAGLN2, VDAC2, SSBP3, PNPLA3, PPP1CA, PEG10, SPARC, PNMA6A,
ARLN, BLTP2, MYO18A, CALM3, NUDT22, ARRDC1, MKNK1, RASGRP2, SPPL2A, SREBF1, GOLGA8A, TSPAN14, ATP5F1D, MAGED1, NR2F1, RERG, HSPA1B, P3H4, MAVS, SCAMP2, NRSN2, KCNQ2, DHCR7, ZBED5, EMB,
RBM43, APRT, NSMF, NAT14, PTPRA, FAM32A, ABCD1, PDXK, RPS6KA4, CTTN, USP35, RANBP6, ANXA11, CTNNA1, LENG9, CARMIL1, CYP27C1, SCAND1, WLS, FOXD1, SLC36A1, SOX13, HYI, C6orf62, INSIG2,
NALCN, ZNF33B, CALM1, MED16, TAF7, NEK8, LMNA, FASTKD5, PRR7, PDZD2, SLC39A4, CARHSP1, RTKN, TOR2A, BAG3, C1orf35, TNK1, ANK1, PAOX, TIMM10B, ZNF207, CTSC, SAMD14, CEMIP2, CLDN2,
ROBO4, TRIM47, PLXNB1, IL31RA, DDX3X, FADD, SLC2A6, WDFY2, RNASE7, HNRNPH2, TUSC2, PFKP, FASTK, NUAK1, ST3GAL5, MAGED4, TRMO, LIAT1, GAS6, CACNB3, SLC25A20, WDR55, SNX33, AGPAT2, ARMH3,
MATR3, UBE2G2, APLN, TTC16, KRT10, KAT2B, PNKD, SEC31B, RNF34, EDC4, SLC29A4, SLC52A2, EIF4G2, ARPC1B, C19orf25, RNF207, SAFB, DGCR8, SH3BP4, UNC93B1, RUSC1, RHBDF1, PLXNA2, PAGR1, BMF,
ESRRB, LRRC45, ZNF580, EOGT, MAPK8IP1, SLC2A1, VASN, ZNF154, COL4A6, CNOT6, CCDC102A, PLEKHJ1, H3-3B, ANAPC2, MEN1, TRPV1, KRT15, TWIST1, LHX2, CPT2, HMGCS1, PLIN2, IFI44, ARHGDIB, SSRP1,
ZNF512B, LPIN3, EVC, ARHGDIA, DNAJA1, GIPC1, ORAI3, MVP, RORA, PTTG1IP, NOL3, ZDHHC21, KANK2, PBX1, CDK6, GSE1, IRF2BP1, NSD1, SLC38A10, NAA40, RSRP1, SH3BP1, NOL12, JAG2, MLEC,
YWHAB, D2HGDH, OLFML2B, SNAPC2, PTPRG, GNAS, NPIPA3, SLC25A23, HSF4, VDAC3, CIDEB, RBPJ, LTBP4, AHDC1, S100A9, CCNE2, ELOVL1, MED22, ATAT1, XRCC5, CD276, CYBC1, RPUSD1, NIBAN2, ANTKMT,
ANXA5, ZNF117, PTPN21, SLC39A13, TRIM56, DPP3, SCARF2, MCM6, LRP10, SNTB2, IKBKG, HSBP1, RAB3B, SRSF6, BZW1, B4GALNT1, TREX1, DMPK, TPI1, NMNAT2, GDPD5, SCARA3, ZMIZ1, ST6GALNAC6, PLXNA1,
GNAI2, PIGZ, MAP7D1, TMEM52, TMT1A, SHTN1, SERPINB8, LDB2, YWHAG, ALKBH6, SEPHS2, PIGC, VXN, SEPTIN2, PPFIA4, RAB26, COMMD5, SHROOM2, ZNF780A, TGFB1, TUG1, SIRPG, ZNF785, ZIC1, TMEM37,
LIG4, ABHD17A, C1GALT1C1, ZNF814, ISY1-RAB43, TENT5A, TANGO2, REEP1, PSEN2, RCC1L, TIGD5, HS3ST3B1, VASH1, NFRKB, CCDC71, CSF1, STAT6, PSMC3, CYB5B, NRG2, SLC1A3, ANKRD10, SLC26A11, ELOVL6, ZC4H2,
UPP1, LRRC57, AJM1, HNRNPD, GSDMD, FBXL6, TCAF2, ATF5, PARP14, CASP3, UBXN2B, HOXB8, TBCD, SIRPA, MAPK15, NFATC2, JUN, LPAR2, HAPLN3, RPS6KA3, PLCB3, VWA2, TPBG, RBM19, DIPK1B,
RASSF7, LRATD2, CLN5, SRRM1, NAAA, PLEKHN1, LYRM2, TMEM185A, RABIF, AOPEP, EDF1, ANKFY1, RAB7B, PTMA, NBEAL2, PGAM4, UBTD2, GPT, DBNDD1, C1orf122, PANK2, ACE, DOLK, YWHAZ, MEGF6,
PYCR3, MAGED2, HGSNAT, SSBP4, NACC1, ZC3HAV1, SGTA, SH3BGRL3, TNFRSF25, CCDC69, NONO, SLC35H1, RHBDD2, ROM1, ZNF793, PPM1F, NCLN, H2AZ2, KIAA0753, LRRC24, HMGN2, TMSB4X, NR2F6, TTLL3, DMRTA1,
SETBP1, ETAA1, CORO2B, PPP1R21, CACFD1, SLC6A16, GAREM2, WNT5B, SOX4, RAB43, ZDHHC16, C9orf40, STK39, EIF4EBP2, PHLDB1, CCDC9B, FBXW10B, TSPO, RIMS2, SPRN, MRI1, CCNDBP1, TPTEP2-CSNK1E, JOSD2, UBL4A,
SLC7A6, FBXO9, CTBP1, TNS3, KLHDC8B, SFXN2, GDF11, METAP2, ACAP3, ZBED8L, HNRNPM, RXRA, EIF4G1, UBB, DLG5, FAM222A, SETD1B, ARTN, NISCH, DYNC2I2, AP1S1, SELENBP1, ECE1, IL17RC, SNRPB,
AP5M1, NHERF2, ARMC5, TMEM44, PDK3, TMEM214, TP53INP2, SH3PXD2B, PPDPFL, SMIM12, SMIM15, MRPL12, NAGK, SATB1, SYNM, EFNB3, JPT2, PDPK1, CCDC8, PSMD12, TMEM106C, ATP6V0D1, METRN, NXF1, UBE2N,
PROB1, COL4A5, HPGD, S100A6, BAG1, EML5, PLCG1, SCRIB, SOX9, SALL2, EFNA1, ITGB5, LMBR1, CILP2, NME1-NME2, TMPRSS4, CBX6, BCL9, FAM89B, COL18A1, SCNN1D, AP5B1, B3GNT9, UBE2Z, ZNF326,
HAGHL, SGSM2, PRKCA, H2AZ1, TDO2, EVA1B, CD164, MGAT4B, OAZ2, DDX17, TSPAN17, EHD2, EPS8L1, DHCR24, JRK, PFKFB4, SIRT7, ACLY, ZDHHC6, TUBA1A, RELL2, SLC25A1, YDJC, CDC42, PCDHGA6,
PPIA, GOLGA8B, LUZP1, CHURC1-FNTB, AP2M1, PGF, TLCD2, ZFHX3, VEGFC, SKIDA1, PPP2R1B, RBM14-RBM4, ZDHHC23, TP53I13, CC2D1A, DNAJB6, LRP3, MGAT5B, TSKU, EID1, PNRC2, PLIN4, STIP1, DBNL, ADGRL2,
DNASE1L1, TMEM50B, SH3RF3, C2CD4C, DDX46, MCM3, SYNGR3, SMIM10L1, CASD1, C6orf47, HMGA2, ARMC7, RIPK1, INAFM2, MEGF8, EME2, ARHGEF40, KLHL17, TIMM13, DTWD2, ECHS1, NEIL1, SRSF3, PCDHGC3, SLC16A2,
TCF7, GRIN2A, ALG1, BRCC3, FOXRED2, FAAP20, FNDC1, FAM241B, ANP32A, CD24, TAX1BP3, KITLG, TRIM41, NT5DC2, TBXA2R, PTOV1, UBA1, DIRAS1, ACO1, MAL2, HNRNPR, LPGAT1, U2AF2, BCKDK, DAB2IP,
INA, RRAGB, R3HCC1L, KCNC1, SLC25A13, POLR2E, ACER3, TMEM64, SLC25A42, PGK1, PLXND1, TLE5, LBHD1, TMEM45A, GLIS2, RHPN1, LANCL2, DBI, PHF14, TNFRSF10D, SLC35B2, CDC26, SLC5A3, PLCD4, HSP90AB1,
SFXN1, CRIP2, APBA2, C1orf115, CCNE1, MARVELD1, HCFC1, COMMD4, ARF5, LMNB2, NACC2, PPP1R14B, TMTC1, LUC7L3, BORCS8-MEF2B, ISOC2, MOB3C, ILF3, SNCAIP, TSR2, DGLUCY, HDAC8, TTC14, SIM1, HMGA1,
POC1B-GALNT4, C21orf91, PRXL2B, LDHA, DBN1, TAF1C, ISYNA1, CSNK1G2, SCAF1, GNPDA1, CYB561D1, SH3GL1, BOC, SLC6A6, ABHD8, THRB, PYGO2, PCBP4, AMMECR1, SMG1, PAPOLA, NECTIN1, LRCH3, CTDP1, RBP4,
DAG1, NECAB1, TMEM168, PBLD, UBTD1, GNB3, GRIN2D, DGCR2, TRDMT1, ZBTB12, SMIM44, EWSR1, ATG16L2, CCND1, AMPD2, WDR4, TP53INP1, ZNF248, COL9A3, CCDC106, RSKR, RAB6B, WASHC2C, SLC25A29, TUSC1,
FAM199X, TNNC1, CAPN12, MLLT6, ZNF514, KCTD12, PIK3R3, SMIM3, TSEN34, SLC25A46, PRKDC, ZNF488, HDAC1, IDH1, GBE1, CNIH2, FAM110B, SEPTIN5, TRAM2, RHBDD3, GALNT10, SS18, BOLA2B, CAPNS1, INSIG1,
PKP3, P4HA2, FLOT2, ADAMTS14, FBXL19, TARBP1, NUDT3, HSPBP1, SUB1, CORO7-PAM16, PTMS, CAVIN3, SYDE1, AK4, JUP, MARCKSL1, EMP2, OLFM2, EGLN2, FDX2, GMFB, CYBRD1, MAMDC4, MEIS2, INTS3,
FAM111B, DTD1, TFDP1, SPCS3, PTGES3, MEIS3, GUK1, ENTPD2, WWP2, ACSS1, ROGDI, MED11, GTF2I, RIN1, SDC4, PLEKHG5, LAMA5, NPEPPS, PLCB4, SNRNP35, DIDO1, GPN2, DNAJB1, FIBCD1, RND2,
ZNF385A, SECISBP2, KLHL9, MAPK1IP1L, TMEM240, CAV1, SLC16A3, ALCAM, SMG9, PWWP3A, EEPD1, PLXNB2, TMEM250, CMC4, STMN3, PLXNA3, VOPP1, PRH1, IP6K1, RAB11FIP3, PCDH7, TSPAN15, BRD9, ZMYM3, P4HA1,
TGFBRAP1, FADS2, RNASE1, DLK2, CEND1, BCAP31, SNRPD3, ATXN7L3, TAOK2, SDC3, LAGE3, COL5A1, SPAM1, RABEP2, SAMD1, ZNF469, FAM219A, NOTCH2NLB, FBXO2, AHNAK2, LAMA4, SIVA1, TM4SF18, FAM3A, TRIM16,
MOAP1, GIPC3, ZNF33A, USB1, MTFR1L, PFN1, IRAK1, SFXN5, MKKS, CPPED1, RARA, RTL8C, IL27RA, ITGAV, SIPA1, L3MBTL1, URM1, MYH15, CENPX, MEX3B, PITX1, CACYBP, PTPRQ, PSD4, DDIT4L,
ORAI2, RNPEPL1, ZBED1, U2AF1, BNIP3, PGBD1, PTRH1, ARMCX3, HM13, SLC25A22, THTPA, NPLOC4, ANO7, OBSCN, SLC25A44, CISD3, RBM3, BRMS1L, TMED7-TICAM2, GET4, PLPPR2, FASN, SAFB2, PKM, SBSPON,
TAF1, POLR3H, UQCC1, TNIP1, NASP, DOK4, CDK10, RBM6, MBOAT7, MAP3K12, TIA1, KIAA2013, SELENOP, FBXO44, SVEP1, TMEM150A, CLTC, INAVA, ACTR1A, MEX3D, POTEJ, MBLAC1, OSBPL10, LDLRAP1, COX20,
NPTN, FCHSD1, SMOX, DCAF6, TIGAR, MOV10, RALGAPA2, GFRA1, KIFC2, CPT1A, ADRA1B, SEMA6C, CHST15, MTCH1, JMJD6, PODXL, LOXL1, SOX18, TWIST2, STING1, BAMBI, DIAPH1, MED31, NFKBIE, TXLNA,
PIAS3, RAB5IF, LDOC1, CTXN1, ALDH9A1, PANX2, PCDHB2, ANXA6, ZNF395, RGS3, ARID3A, CHD4, ANKRD52, NANOS1, DZIP1L, PITPNA, TMEM129, EFHD2, CCDC88B, SLC39A7, EHBP1L1, HNRNPA2B1, RASSF4, NUDT5, PFKL,
H1-10, EHD1, HSPA8, LUC7L, CDK3, ETNK2, OLFML2A, IRAK4, PCSK1N, PAXX, UBP1, NAPRT, LRRC59, DNAJC22, ZNF470, KDM8, STX4, ARSI, LIMD2, SUSD2, NICN1, PDCD6, NOTCH3, RBM25, CELSR1,
TWF2, RFXANK, MYD88, ADAT3, RTL8B, BCL9L, GAPDH, TMEM63A, PIK3C2G, MANEAL, GRTP1, ARF4, KLF15, CCL27, PPP2CA, PPP1R16A, ZNF276, TMEM132A, ARFRP1, WDR6, RIMBP3, SLC6A8, MOB3A, CRABP2, CSTB,
MED25, TPM3, EGLN3, CDK2AP2, VSTM2L, TFRC, TMC8, ADAMTS10, GNB2, NETO2, KRT32, PSMD11, POTEF, S100A10, CITED2, SP2, HS6ST1, MMP17, SF3B4, PABPN1, RBM4, DCUN1D4, PIGW, TBC1D13, TNFRSF6B,
HOXA9, ENO1, SRRT, FTSJ3, OPA3, NPTXR, CHML, HSPB1, ARL6IP4, SLITRK5, GASK1B, MRPL41, CNOT12, LENG8, DEGS1, MMRN2, HNRNPH1, ISLR, MMP2, NEK11, ANKRD33B, SNRNP25, FGF12, HOMER3, PLAC9,
JAGN1, SPRYD4, MYO9B, SMIM7, LUC7L2, BIN3, YKT6, RNF208, C8orf82, ANO8, ACADSB, SLC35E2B, CD2BP2, UCK1, OTUB1, ARGLU1, TRADD, R3HCC1, ZNF672, MAP3K6, SETX, FAT1, MZF1, NREP, ZNF35,
BCL7C, ITPA, TACR1, YY2, ZNF780B, ARHGEF37, STK10, LHX4, HAPSTR1, PMEPA1, NR6A1, PARP4, MMP24OS, IRGQ, HIRA, NELFCD, HOOK3, PLPP5, COL3A1, ANOS1, NDRG1, ADCK5, ADGRL1, WT1, HEXIM1,
CALHM2, SERPINH1, FMNL1, FURIN, SYNGR2, SRSF1, SMG6, PISD, CARD19, H2AX, VCAM1, MTA2, MED6, EIF2B5, SFXN3, PSMD1, TRO, ERVK3-1, IFNGR2, NEBL, GPR153, TCTA, CORO1B, SLIT2, TARDBP,
ATP1B1, ARRB1, CADM4, TFAP2A, ARL2BP, DOK7, UNC119, EFNB1, ATOH8, ETS1, OGFR, UBE2E1, EGLN1, ZNF260, MCM4, GMIP, BAHCC1, RAB1A, NFIX, SEC61G, SH3BP5L, WDR73, ARF3, ABR, ZNF302,
DECR2, SLC35A4, SYNJ2BP, ANKHD1-EIF4EBP3, CCDC85B, CCAR2, PSMA4, RBM15B, EXOC7, KMO, AIFM2, SLC46A1, ARHGEF25, PPP2R5A, FCHO1, ENC1, NADSYN1, TMEM205, CCN3, MPZL3, H4C15, ARPIN-AP3S2, TBCB, PCDHB9, G3BP2,
ST3GAL2, SCN1B, SYNE2, AKT1, H2AJ, CTDSP1, PLIN3, PRICKLE1, GPR39, DEDD2, PPP1R37, HTR1B, THAP7, ANXA2, DNASE1L2, FNDC11, MN1, MPG, DHRS2, PIP4K2B, EIF5, FAM156B, RCN1, PDRG1, BASP1,
TEAD2, CD82, CDK2AP1, CMTM3, SEPTIN8, LGALS1, CCND3, CBR1, TBC1D17, RBM12B, IDE, PLEC, MAPRE2, CYB561, CHMP1A, CRYBG3, TBC1D20, CYB5D1, GABRE, SH2B1, COL12A1, ZNF772, CERS1, DPEP3, EPN1,
RBM8A, FAM162A, PEAR1, FOXG1, PCDH9, NQO1, PEX39, CHTF8, MRTFA, ICOSLG, UBE2J2, ZNF512, ZFYVE27, MRFAP1, RPS6KA1, SFT2D2
